BRD-K03816923_-666_A375_6.0_h_10.0_um
Homo sapiens, Harmonizome dataset LINCS L1000 CMAP Signatures of Differentially Expressed Genes for Small Molecules

Set type: small molecule perturbation
Association: gene-small molecule associations by differential expression of gene following small molecule perturbation
Measurement: gene expression by L1000 assay

Increased expression (49):
TPD52L1, CD55, TPSAB1, CBS, MAN1A1, FTH1, CFD, PSAT1, ATP2B1, KLF4, PHGDH, GDF15, NDRG1, HBB, CHIC2, ADRB2, FHL1, ASNS, HMOX1, 1060P11.3, VEGFA, TPSB2, PYCR1, GTPBP2, CD9,
ARHGEF2, NUPR1, BTG2, FST, GADD45A, GRB7, ENPP1, MARS1, MYC, SAMD4A, DDIT3, BTG1, XBP1, JUN, AARS1, CPA3, MT1F, CLDN3, RETREG1, DDAH1, TRIB3, PRR15L, DDIT4, MTHFD2

Decreased expression (24):
- AURKA (aurora kinase A)
- CCNA2 (cyclin A2)
- CCNF (cyclin F)
- CD59 (CD59 molecule (CD59 blood group))
- COL4A2 (collagen type IV alpha 2 chain)
- CTR9 (CTR9 component of Paf1/RNA polymerase II complex)
- DEFB1 (defensin beta 1)
- DLGAP5 (DLG associated protein 5)
- DUSP4 (dual specificity phosphatase 4)
- FASTKD5 (FASTK mitochondrial RNA regulator 5)
- HEXIM1 (HEXIM P-TEFb complex subunit 1)
- JPT1 (Jupiter microtubule associated homolog 1)
- KIF20A (kinesin family member 20A)
- MLLT11 (MLLT11 transcription factor 7 cofactor)
- MSH6 (mutS homolog 6)
- NFIB (nuclear factor I B)
- PLK1 (polo like kinase 1)
- PRDX2 (peroxiredoxin 2)
- SLPI (secretory leukocyte peptidase inhibitor)
- SRPX (sushi repeat containing protein X-linked)
- TGM2 (transglutaminase 2)
- TNS1 (tensin 1)
- TUBB4B (tubulin beta 4B class IVb)
- YTHDF2 (YTH N6-methyladenosine RNA binding protein F2)
